Organism: Mus musculus
Source: Enrichr library Gene Perturbations from GEO
Set type: genes differentially expressed after knockdown, knockout, mutation or overexpression of the named gene
Resource: http://www.ncbi.nlm.nih.gov/geo/

Up-regulated or higher (202):
H2ac19 S1pr5 Mthfd1l Comtd1 Ccdc120 Gsta1 Dennd2b Gpx6 1700007L15Rik Col4a2 2810416G20Rik Nnmt Hunk Tdo2 Ces2a Col4a5 Cyp2d9 H2ac18 Pigp Bex4 2210039B01Rik H2bc21 Hexd Tceal8 Cabcoco1
Gal3st1 Fhit C730027H18Rik Slc36a2 Cd36 Alas1 Oplah Cfap36 Hmgn2-ps1 Gm7367 Cdh1 Cyp8b1 Sox6os Gm14288 Spsb4 G0s2 Aass Mettl15 Coq7 Lad1 Omd Bhlhb9 H3c15 Fuom Apoc2
Mcrip2 Gnat1 Tff3 Asns 1700012D01Rik Cyp4a12a Gstt2 Rdh5 Smarca2 Cidec Chchd2l2 Inhbb Olfm3 Rtp3 Slc22a3 Stk11ip Agxt 3930401B19Rik Slc39a5 Ivd Cib3 Slc27a1 Adipoq Myh10 Tpi1
Nrep Rbp1 Kctd15 Ffar4 Tuba8 Snord47 Robo1 Lamb3 Arl6 Slc6a16 Tmem88 Igfbp3 Rogdi Ugt2b38 Trim29 Gm5817 Ttc39a Fabp4 Ftcd Lyve1 Gpx3 Plscr2 Prxl2a Krt23 Zfp445
Hal Asl Fam3c Rgs5 2610528J11Rik Rab34 Arpin Saa2 Coq8b 4931408D14Rik Etfbkmt Olfml1 Gm7969 Prex2 Esm1 1200015M12Rik Lpl 2210016H18Rik Sgms1os1 Tsks Gm11266 Gsta2 Ldb1 Tubgcp2 Tha1
Sds Aqp4 Neat1 Gucy2c Aldh1b1 Nat8 Trpm4 Igkv15-103 Atf5 Pfas Olig1 Smim8 Cidea Parp3 Slc13a2 LOC100505087 Acyp2 Ucp1 Nat8f5 Gm14326 Cfd Adora1 Abcg2 Treh Slc7a2
1700018L02Rik Acsl4 Ccdc122 Gstp1 Pir 1810019D21Rik Fam241b Apoa4 4930458D05Rik Mat1a Clybl Lrtm2 Lonrf1 Sall2 Hsd17b10 Slc43a1 Emcn Taf9-ps Ifi27l2b Ppa1 Etnppl Cox8b Pgm3 Itih5 Adh6-ps1
Cpt1a Nqo1 Igfbp5 H1f2 Rpgr 1700100M05Rik Alas2 BC038331 Fitm1 Tmem120a Sack1f Susd4 BC048546 Ift70b Degs1l Ppif Zfp810 Mterf2 1810010H24Rik Gpc1 Miso1 Bmper 4930526I15Rik A130040M12Rik S100a10
Dbt Clec2h

Down-regulated or lower (398):
Pigf, Dct, Fcgr1, Tm6sf1, Maff, Rgs16, Gdf15, Vsig4, Rdh9, Xlr4c, Hgfac, D130043K22Rik, Gstm3, Ighg1, C77097, Crip1, Egr1, Fmo5, Trim30a, Gramd1c, Pik3r5, Fos, Glipr1, Serpina6, Gm2788,
Thy1, C730036E19Rik, Fnip2, Noct, H2-Eb1, Bank1, Meg3, Igkv4-55, Abcg5, Gpsm3, Ifrd1, Ifi204, Folr2, Gck, Cela1, Tenm3, Itgb2, Ptgds, Dock10, AB124611, Hectd2os, Cd24a, LOC100504348, Fmo3, Tent5a,
6430706D22Rik, Lin7a, Saa4, Csf1r, Pcp4l1, Srebf1, Ifit2, G6pc1, Gbp7, Enho, AI195470, Cd5l, Cyp4f14, Timd4, Niban1, Cyp3a41b, Bhlhe40, Cyp1a2, St6gal1, Ier2, Arhgef3, Serpina3g, B230325K18Rik, Sdr9c7, Vcam1,
Slc22a26, Pdk4, Gadd45a, Igkv8-30, Ddah1, Igtp, Lst1, Lbr, 1700066M21Rik, Mpp4, Calhm6, Scarb1, Ncoa2, Slc15a3, Fasn, Klf10, Rgs1, Gm14137, Fcgr3, Capg, Slfnlnc, Klf2, Avpr1a, Aqp8, Acot3,
Dusp26, Rhbg, Gpd2, Atf3, H2-Aa, Rrm2, Ppbp, Lyz1, Tmsb4x, Igkv6-25, 6330412A17Rik, C1qa, Tcra, 4930573O21Rik, Ang, Atp1b3, Adcy7, P2ry6, Ctla2b, 9630017O17, Fcgr4, Pde6c, Ms4a6d, LOC624295, Rnf152,
Cxcl9, Zfp36, Irs1, Zfand4, Krt19, Cd44, H2-Q7, Gvin1, Fermt3, Ifi211, Slc3a1, Aox3, Txnip, Slc22a7, Zpr1, Serpina7, Kcnj10, Pira1, Mki67, Jchain, Igha, Fabp5, H2ac23, 9630010G10Rik, Raet1a,
Cdk1, Abcg8, Itgal, Lcp2, Lsp1, Ear2, Dusp1, Igkv12-46, Hs6st1, Cxcr4, Ptprc, Depp1, Ddit4, Tgtp1, 5330406M23Rik, Hck, Cyp17a1, Slc22a29, Cyp26a1, Mafb, Dusp6, Ppp1r3b, C1qc, Plcxd2, Cd79a,
Iglv1, Bst2, Tent5c, Cfp, LOC102639841, Ighg, Mzb1, D230019N24Rik, Slc41a2, Fcna, 5830411K21RIK, Gbp6, Plac8, Oas1a, Sult5a1, Glul, Treml4, Iglc2, Idi1, Ar, Adgre4, Sned1, Cd52, Rdh11, Ifi27l2a,
Tlr1, Cybb, Fpr2, Tifa, Zbtb16, Colec10, Slc30a10, Adh4, Cyp2c70, Ighm, Pou2af1, Nkg7, Trp53inp2, Lpin1, Ly6a, Cytip, Igkv6-23, Kyat3, Ptp4a1, Dmbt1, Plin4, Gbp10, Zfp821, Gbp8, A930004J17Rik,
Adgre1, Trp53inp1, Nrp2, Lilrb4a, Mt1, Apcs, Clec7a, Lect2, Arhgdib, Ighg2b, Ccl6, Nrn1, Marco, Gm15666, Pla2g7, Nsdhl, Cyp2g1, Saa3, Lgmn, Ccl8, Cnmd, Fdps, Clec4f, Pilrb1, Stk17b,
Cyba, H2-Q6, B3galnt1, Enpep, Slamf8, Snhg3, Selplg, Wfdc17, Ubd, Nit2, Npr2, Osgin1, 6030422H21Rik, Arrdc2, Gbp2b, Gm8801, Cd74, Khk, Il18bp, Nfkbia, Cd68, H2-DMb1, Grpel2, Cyp2j9, Cyp2b13,
Lgals3, Adamdec1, Irf2bp2, Slc22a1, Sirpa, Cebpb, Ighv1-72, Cxcl13, Pdk1, Themis2, Irf7, Sult1c2, Orm3, Cyp3a44, Ifi47, Tcim, Reck, Ccl5, Akr1c20, Abcb11, Mndal, Ctss, Clec1b, Tnfrsf1b, Cyp51,
Ms4a8a, Pld4, Ikzf1, Mertk, Slc38a2, Lyz2, Gbe1, Ear3, Ms4a6b, Hmgcr, Adrb2, Cxcl1, Mlxipl, Pira2, Clec4a3, Tfec, Tyrobp, Pirb, Clec4n, Ear12, Iglc3, Ppp1r3c, Ly9, AU020206, Oasl2,
Gzmk, BC023105, Sult3a1, Plekhf1, Arrdc3, Paqr9, Fyb1, Gulo, Slc40a1, Dio1, LOC433053, Yod1, Gadd45g, Cd86, Plvap, Lratd2, Cd72, Lipc, Junb, Kcnk5, Phf11d, Lipg, Slc25a47, Gpr65, Slc22a27,
AI835735, Casp1, Gbp3, Naip5, Rnase4, Igsf6, Ccnd1, Npm3-ps1, 9230104K21Rik, Thrsp, Gbp2, Jun, Sult2a2, Rfx4, H2-Ab1, Celsr1, Rab8b, Fcer1g, Tuba1b, Klra3, Nxpe2, Irgm2, Slc35g1, Pltp, Shld2,
Mustn1, Gm11772, Ppp1r3g, C1qb, 9030619P08Rik, Nr0b2, Cd48, Mpeg1, Ccn1, Plin5, Aif1, GM3601, Elovl6, Il2rg, Mbl1, Slc11a1, Ptpn22, Csrp3, B930054O08, Akr1b7, AW112010, Fpr1, Ly86

Set: Ncoa2 KO mouse GSE55002 sample 199
Study: GSE55002
